CPC016 HT29 6H-BRD-K37865504-10.0
Homo sapiens, Enrichr library LINCS L1000 Chem Pert

Set type: genes differentially expressed after treatment with a drug or compound
Resource: https://clue.io/

Up-regulated or higher (33):
MELK APMAP CACNG5 CACNG4 DKK3 SZRD1 NFATC3 ANKRA2 EP400 HLTF NAXD ITGB3BP PHGDH HEBP1 DSG2 P4HTM ARMC1 NUP42 CUL4B SH3BP5 CAPZA2 RBMX NALF2 BMP3 BMP7
AKR1B1 BATF HOMER2 C6orf62 APOE TCERG1 CDC14B NRF1

Down-regulated or lower (21):
ATXN7L1, ASB8, NOS3, NPRL2, VIPAS39, CREBBP, FZD9, AURKA, PRR5, DENR, CGREF1, SNHG20, CYP1A2, HESX1, RECK, BLOC1S1, ANGPT2, MTCL1, ADAR, MAPKAPK2, PLCB3
